Organism: Rattus norvegicus
Source: Enrichr library DrugMatrix
Set type: genes differentially expressed in rat or human cells and tissues after a compound
Resource: https://ntp.niehs.nih.gov/drugmatrix/

Up-regulated or higher (351):
Abcf2, Abra, Acaa2, Acadl, Acads, Acat1, Acox1, Acta2, Actn2, Adamts1, Adamts9, Agl, Aldh6a1, Anapc5, Anp32a, Anp32e, Apoo, Aqp7, Arf4, Arf5, Arl2bp, Arl8b, Armc10, Arrdc2, Atad1,
Atf3, Atp1b1, Atp5f1c, Atp5f1d, Atp5mc1, Atp5mc2, Atp5mc3, Atp5pb, Atp6v1c1, Bag3, Bcas2, Bckdhb, Bfar, Bgn, Bhlhe41, Btbd1, Btg2, Bud31, Bzw1, C10h1orf35, C17h6orf62-ps1, Ca14, Calm3, Canx, Capn15,
Cav3, Cavin3, Ccdc141, Ccdc47, Ccl5, Ccl6, Ccnd2, Ccng1, Cd1d1, Cd36, Cd63, Cd74, Cdc42, Cdv3l1, Cebpd, Cfl1, Chpt1, Ciapin1, Cisd1, Ckm, Clic2, Clic4, Clpx, Coa5, Coq10a,
Cox14, Cox15, Cox18, Cox5a, Cox6a2, Cox8b, Cpt1a, Cryab, Csrp3, Ctla2a, Ctnnal1, Ctsd, Ctss, Cyb5b, Cycs, Cyp4b1, Dab2ip, Dcxr, Decr1, Dgat2, Dnajb6, Dsp, Dusp7, Echs1, Eef1b2,
Eef1g, Ehd1, Eif4ebp1, Eif5, Emc10, Emc3, Enc1, Etf1, Etfb, F3, Fabp4, Fam107a, Fam111a, Fam162a, Fcgrt, Fgf1, Fh, Fhl1, Fkbp1a, Fkbp5, Folr1, Fos, Foxa3, Fth1, Fundc1,
Fyttd1, G3bp2, Gabarap, Gadd45a, Gbe1, Gdi2, Gfpt2, Glod5, Glul, Got2, Gpc1, Gpcpd1, Gpihbp1, Gtf2h5, Hadh, Hadhb, Herpud1, Hibadh, Hmga2, Hmgb1, Hmgn1, Hmox1, Hnrnpa1, Hprt1, Hspb6,
Hspb7, Hspb8, Htra3, Id3, Idh3g, Ifngr1, Ifrd1, Igfbp6, Isca1, Isoc2b, Itgb1, Ivd, Ivns1abp, Kcna2, Klc1, Klf9, Kmt5c, Lamp2, Lamtor2, Ldaf1, Ldhb, Lgalsl, Lmcd1, Lmod2, LOC120102456,
LOC685548, LOC690109, Lrg1, Luc7l2, Lypla2, Map2k1, Marchf6, Mcl1, Mdh1, Mdh2, Med1, Mfn2, Mgp, Mrpl43, Mrps30, Mrps35, Mrps9, Mtch2, Mtus1, Myl3, Mylk3, Mypn, Napa, Ndufa3, Ndufb10,
Ndufb11, Ndufb7, Ndufs2, Ndufs6, Ndufs7, Ndufv2, Nedd4, Nfe2l1, Nme2, Nnt, Nploc4, Npm1, Nptn, Nr0b2, Nr1d2, Pabir1, Park7, Pcyt1a, Pdk1, Pdk2, Pdk4, Pdlim1, Pdlim3, Pecam1, Pecr,
Penk, Per1, Perp, Pfdn1, Pfkm, Phb2, Phospho1, Plaat3, Plekhb2, Pln, Plpp7, Pmvk, Pnpla2, Pola2, Popdc2, Ppm1b, Prdx2, Prkag1, Prkar1a, Prps1, Psma1, Psma2, Psma4, Psma5, Psma6,
Psmb4, Psmc1, Psmc2, Psmc5, Psmd6, Pth2r, Ptpn11, Pts, Puf60, Pxmp2, Pyroxd2, Rab11a, Rab11b, Rab12, Rab4a, Rack1, Ramp2, Rapgef5, Rbm3, Rbm8a, Rcan2, Retsat, Rgs5, Rheb, Rhoa,
Rnase4, Rnasek, Rnf10, Rock2, Rpl10a, Rpl23, Rpl29, Rpl32, Rpl6, Rps8, Rrad, Rraga, RT1-Da, RT1-DMb, Scn4a, Selenow, Sertad1, Sesn1, Slc16a1, Slc25a20, Slc25a3, Slc25a4, Slc2a4, Slc7a9, Smim7,
Sod1, Sod2, Sorbs1, Sorbs2, Spink8, Spry1, Spsb1, Srgn, Srsf5, Ssr3, Stat3, Stmp1, Sub1, Suclg1, Sult1a1, Dst, Tacr1, Tcp11l2, Thada, Timm23, Timp4, Tle5, Tm9sf2, Tmbim6, Tmed2,
Tmem65, Tmem82, Tmod1, Tnfrsf12a, Tnfsf12, Tns1, Tpm4, Tpt1, Tsc22d3, Txnip, Ube2b, Ugp2, Uqcrc2, Uqcrh, Use1, Usp2, Vcan, Vps51, Xirp1, Ybx1, Ybx3, Ypel3, Ywhag, Zfp36, Zfp638,
Zfx

Down-regulated or lower (249):
Abhd8, Abi1, Acadvl, Acot13, Acsl1, Acta1, Adora3, Adprhl1, Ahdc1, Akr1a1, Akt2, Alas1, Alas2, Alkbh3, Ankrd10, Araf, Arhgap21, Asic3, Atp2b1, Atp5f1a, Babam2, Bmal1, Bola3, Bri3, C1qbp,
Casq1, Casq2, Cav1, Cavin2, Cbx6, Cerk, Chchd3, Chd4, Churc1, Clu, Cmc1, Cnot8, Cnppd1, Col4a5, Col5a1, Col5a3, Col6a3, Cops9, Cox7b, Cpt1b, Cs, Ctdsp1, Ctsl, Cuta, Cxxc5,
Dctn5, Dek, Dennd2b, Dennd5a, Dhrs11, Dlat, Dlc1, Dmac1, Dnajc15, Dnpep, Dus1l, Dusp3, Dyrk2, Egln1, Ehd4, Eif4e2, Eln, Eps8, Esd, Fblim1, Fbxl5, Fhl2, Flna, Furin, G0s2,
Gask1b, Gja1, Gnb1, Grn, Gsta2, Guk1, Gypc, Hacd1, Hdac7, Hk1, Hmgn3, Hnrnpm, Hopx, Hspa5, Hspa8, Ibsp, Igfbp5, Immt, Inpp5a, Ints13, Ints14, Ip6k1, Itga7, Jup, Kank1,
Katnbl1, Kgd4, Kmt2b, Lage3, Lamp1, Larp4b, Ldha, Ldhal1, Lix1l, Loxl1, Ltap1, Ltbp4, Macrod1, Map4k3, Marcks, Mavs, Mcrip2, Mef2a, Micos10, Miga2, Mknk1, Mmp15, Mpc1, Mrfap1, Mrpl15,
Mrps33, Mrps5, Msl2, Mxd4, Mybpc3, Myh11, Myh9, Ndufb5, Ndufb8, Nlgn2, Nptxr, Nrep, Ntmt1, Obscn, Ola1, Osbpl9, Otud4, Pacc1, Pcca, Pccb, Pdia3, Pgam1, Pgap6, Pgp, Phldb1,
Pitpnb, Pkdcc, Pklr, Pkp2, Pla2g5, Plaa, Plcg1, Plec, Plpp3, Plxnd1, Pmp22, Pmpca, Pnrc1, Podxl, Poglut3, Polr2f, Postn, Ppfibp1, Ppif, Ppp1r3c, Prph, Psmb7, Psmd2, Psme1, Rbbp7,
Rbis, RGD1561181, Rmi1, Rnpep, Rpl10, Rpl12, Rps15, Rps19, Rtl8a, Sar1b, Selenof, Septin4, Serpini2, Sert1, Sh3bgr, Shank3, Shisa5, Shmt2, Skic8, Slain2, Slc38a2, Slc4a3, Sltm, Smad5, Smpd1,
Snapin, Snrnp200, Snx3, Son, Sparc, Sparcl1, Sptbn1, Srsf11, Stk10, Strip1, Stt3b, Sulf2, Tfrc, Tgm2, Timm21, Tln1, Tln2, Tmcc2, Tmed7, Tmed9, Tmem14c, Tmem223, Tmem38a, Tmpo, Tnni3,
Tnni3k, Trak1, Trak2, Trappc2l, Trim28, Trim35, Tsc22d4, Tspan3, Tuba1b, Tubb4b, Tubb5, Txn1, Ubr5, Ubr7, Vdac3, Vegfa, Wdr13, Wipf1, Wsb2, Ywhah, Zeb1, Zfp142, Zfp219, Zfp36l1

Gene list: Tranilast-1100 mg/kg in CMC-Rat-Heart-1d
